Compound: 5253409
Species: Homo sapiens
Database: DSigDB
Evidence: expression signature from Connectivity Map microarrays

Up in MCF7 cells (25):
NEAT1, DDIT3, COL2A1, CYP1A1, CYP1B1, SERPINH1, HMOX1, FOS, SLC7A11, MIR612, HSPA1A, EGR1, CSRP2, HSPA1B, MAFF, GDF15, AREG, ATF3, DUSP1, CRYAB, HSPH1, DNAJB1, IER5, FOSL1, HSPA6
